Organism: Homo sapiens
Source: Harmonizome dataset LINCS L1000 CMAP Signatures of Differentially Expressed Genes for Small Molecules
Set type: small molecule perturbation
Association: gene-small molecule associations by differential expression of gene following small molecule perturbation
Measurement: gene expression by L1000 assay

Increased expression (102):
- 1060P11.3
- ALOX5 (arachidonate 5-lipoxygenase)
- ANKRD10 (ankyrin repeat domain 10)
- ANPEP (alanyl aminopeptidase, membrane)
- AQP9 (aquaporin 9)
- ASNS (asparagine synthetase (glutamine-hydrolyzing))
- ATF3 (activating transcription factor 3)
- ATP2B1 (ATPase plasma membrane Ca2+ transporting 1)
- BGN (biglycan)
- C4BPA (complement component 4 binding protein alpha)
- CADM1 (cell adhesion molecule 1)
- CASP7 (caspase 7)
- CASP8 (caspase 8)
- CCN3 (cellular communication network factor 3)
- CD36 (CD36 molecule (CD36 blood group))
- CD55 (CD55 molecule (Cromer blood group))
- CDC42BPA (CDC42 binding protein kinase alpha)
- CEBPG (CCAAT enhancer binding protein gamma)
- CREB1 (cAMP responsive element binding protein 1)
- CXCL2 (C-X-C motif chemokine ligand 2)
- CXCL8 (C-X-C motif chemokine ligand 8)
- CYP4B1 (cytochrome P450 family 4 subfamily B member 1)
- CYP51A1 (cytochrome P450 family 51 subfamily A member 1)
- DDAH1 (dimethylarginine dimethylaminohydrolase 1)
- DDIT4 (DNA damage inducible transcript 4)
- DOCK4 (dedicator of cytokinesis 4)
- EIF4G1 (eukaryotic translation initiation factor 4 gamma 1)
- ELF5 (E74 like ETS transcription factor 5)
- ELOVL5 (ELOVL fatty acid elongase 5)
- FABP4 (fatty acid binding protein 4)
- FAR2 (fatty acyl-CoA reductase 2)
- G0S2 (G0/G1 switch 2)
- GADD45A (growth arrest and DNA damage inducible alpha)
- GADD45B (growth arrest and DNA damage inducible beta)
- GATA3 (GATA binding protein 3)
- GRB10 (growth factor receptor bound protein 10)
- GSAP (gamma-secretase activating protein)
- HMOX1 (heme oxygenase 1)
- HOXC6 (homeobox C6)
- HRH1 (histamine receptor H1)
- HSPA1A (heat shock protein family A (Hsp70) member 1A)
- HSPA6 (heat shock protein family A (Hsp70) member 6)
- IFRD1 (interferon related developmental regulator 1)
- IGHM (immunoglobulin heavy constant mu)
- IGL (immunoglobulin lambda locus)
- IL1R1 (interleukin 1 receptor type 1)
- INSIG1 (insulin induced gene 1)
- KLF4 (KLF transcription factor 4)
- LAMB3 (laminin subunit beta 3)
- LAMP3 (lysosome associated membrane protein 3)
- LGALS8 (galectin 8)
- LPL (lipoprotein lipase)
- LTF (lactotransferrin)
- LY96 (lymphocyte antigen 96)
- MAFB (MAF bZIP transcription factor B)
- MAFF (MAF bZIP transcription factor F)
- MARCHF6 (membrane associated ring-CH-type finger 6)
- MCOLN1 (mucolipin TRP cation channel 1)
- MICAL2 (microtubule associated monooxygenase, calponin and LIM domain containing 2)
- MMP10 (matrix metallopeptidase 10)
- MS4A1 (membrane spanning 4-domains A1)
- NEAT1 (nuclear paraspeckle assembly transcript 1)
- NFIL3 (nuclear factor, interleukin 3 regulated)
- NFKB2 (nuclear factor kappa B subunit 2)
- P4HA2 (prolyl 4-hydroxylase subunit alpha 2)
- PCK2 (phosphoenolpyruvate carboxykinase 2, mitochondrial)
- PELI1 (pellino E3 ubiquitin protein ligase 1)
- PMAIP1 (phorbol-12-myristate-13-acetate-induced protein 1)
- RAB20 (RAB20, member RAS oncogene family)
- RAD23B (RAD23 nucleotide excision repair protein B)
- RELB (RELB proto-oncogene, NF-kB subunit)
- RIOK3 (RIO kinase 3)
- RRP12 (ribosomal RNA processing 12 homolog)
- S100A2 (S100 calcium binding protein A2)
- SCGB1A1 (secretoglobin family 1A member 1)
- SEC14L1 (SEC14 like lipid binding 1)
- SEL1L3 (SEL1L family member 3)
- SERPINB2 (serpin family B member 2)
- SH2B3 (SH2B adaptor protein 3)
- SLC1A4 (solute carrier family 1 member 4)
- SLC20A1 (solute carrier family 20 member 1)
- SLC22A4 (solute carrier family 22 member 4)
- SLC31A1 (solute carrier family 31 member 1)
- SLC39A8 (solute carrier family 39 member 8)
- SLC7A11 (solute carrier family 7 member 11)
- SRSF11 (serine and arginine rich splicing factor 11)
- STK38L (serine/threonine kinase 38 like)
- TACSTD2 (tumor associated calcium signal transducer 2)
- TBC1D9 (TBC1 domain family member 9)
- TCIM (transcriptional and immune response regulator)
- TES (testin LIM domain protein)
- TNS1 (tensin 1)
- TRBC1 (T cell receptor beta constant 1)
- TRD (T cell receptor delta locus)
- TRIB3 (tribbles pseudokinase 3)
- TSC22D3 (TSC22 domain family member 3)
- TUBB2A (tubulin beta 2A class IIa)
- TUFT1 (tuftelin 1)
- UAP1 (UDP-N-acetylglucosamine pyrophosphorylase 1)
- VDR (vitamin D receptor)
- WLS (Wnt ligand secretion mediator)
- YKT6 (YKT6 vesicular SNARE protein)

Decreased expression (61):
- ADD3 (adducin 3)
- ALDH1A3 (aldehyde dehydrogenase 1 family member A3)
- AREG (amphiregulin)
- ASCL1 (achaete-scute family bHLH transcription factor 1)
- AURKA (aurora kinase A)
- CALR (calreticulin)
- CD200 (CD200 molecule)
- CD24 (CD24 molecule)
- CDH1 (cadherin 1)
- CEACAM5 (CEA cell adhesion molecule 5)
- CEACAM6 (CEA cell adhesion molecule 6)
- CITED2 (Cbp/p300 interacting transactivator with ED-rich tail 2)
- CLTB (clathrin light chain B)
- COG7 (component of oligomeric golgi complex 7)
- CPE (carboxypeptidase E)
- CSGALNACT1 (chondroitin sulfate N-acetylgalactosaminyltransferase 1)
- CYBA (cytochrome b-245 alpha chain)
- DLK1 (delta like non-canonical Notch ligand 1)
- E2F2 (E2F transcription factor 2)
- FAM20B (FAM20B glycosaminoglycan xylosylkinase)
- FBLN1 (fibulin 1)
- FGB (fibrinogen beta chain)
- FGG (fibrinogen gamma chain)
- FRZB (frizzled related protein)
- GSN (gelsolin)
- HMGB3 (high mobility group box 3)
- HSD17B11 (hydroxysteroid 17-beta dehydrogenase 11)
- ID1 (inhibitor of DNA binding 1)
- ID2 (inhibitor of DNA binding 2)
- IFITM2 (interferon induced transmembrane protein 2)
- IGFBP5 (insulin like growth factor binding protein 5)
- ISOC1 (isochorismatase domain containing 1)
- ISYNA1 (inositol-3-phosphate synthase 1)
- KANK1 (KN motif and ankyrin repeat domains 1)
- LEFTY1 (left-right determination factor 1)
- LGR4 (leucine rich repeat containing G protein-coupled receptor 4)
- LXN (latexin)
- NBL1 (NBL1, DAN family BMP antagonist)
- NDN (necdin, MAGE family member)
- NOX1 (NADPH oxidase 1)
- NTS (neurotensin)
- OLFML3 (olfactomedin like 3)
- PDGFD (platelet derived growth factor D)
- PGAM1 (phosphoglycerate mutase 1)
- PI3 (peptidase inhibitor 3)
- PKM (pyruvate kinase M1/2)
- PROM1 (prominin 1)
- RARRES1 (retinoic acid receptor responder 1)
- RHOF (ras homolog family member F, filopodia associated)
- S100A7 (S100 calcium binding protein A7)
- S100A9 (S100 calcium binding protein A9)
- SERPINF1 (serpin family F member 1)
- SFRP1 (secreted frizzled related protein 1)
- SLC12A8 (solute carrier family 12 member 8)
- STC1 (stanniocalcin 1)
- STK26 (serine/threonine kinase 26)
- TENT5A (terminal nucleotidyltransferase 5A)
- TFF1 (trefoil factor 1)
- TPD52L1 (TPD52 like 1)
- VCAN (versican)
- ZNF586 (zinc finger protein 586)

Set: BRD-K36772364_8-{[2-oxo-2-(1-pyrrolidinyl)ethyl]thio}quinoline_A549_6.0_h_10.0_um
